Organism: Homo sapiens
Source: Enrichr library L1000 Kinase and GPCR Perturbations
Set type: genes differentially expressed after knockdown, knockout, mutation or overexpression of the named gene
Resource: https://clue.io/

Up-regulated or higher (300):
AATF, ABHD18, ACSBG1, ACSM1, ACSM5, ADGB, AFDN-DT, AIFM1, AKAP11, ALDH1L1, ALMS1, ALPK1, AMZ2, ANAPC13, ANKMY1, ANKRD1, AOC4P, APCS, APOC4, APPL1, ARMC9, ATP11A, ATXN2, ATXN3L, AVPR1B,
B9D1, BAAT, BAIAP2, BAIAP3, BAMBI, BMP6, BNIP3, BPNT1, C11orf16, C1orf50, C5AR2, CANT1, CARD8, CASP6, CCDC144A, CCDC181, CCDC30, CCR9, CD5, CDKL1, CDX1, CDYL, CELF1, CEP135, CEP85,
CFAP46, CHPF2, CNOT9, CNTNAP3B, CPLX2, CREB3L1, CRYBA4, CTAGE1, CTPS1, CYP46A1, DBT, DDC, DDN, DHODH, DMAC2L, DMC1, DNAAF8, DNAI2, DNASE1L3, DPH5, DR1, DRC3, DRD2, DRICH1, DYSF,
EDC4, EDDM3B, EEF1A1, EFNB1, EIF3A, ENPP4, ENTPD2, EPCIP, FABP2, FAM174C, FAM224A, FASTKD4, FBXL8, FLJ20712, FRK, FSTL4, GABRA4, GABRR2, GALC, GCM2, GGCX, GK3, GMEB2, GPATCH4, GPD2,
GPR135, GPR6, GPX5, GTPBP10, H2BC15, H4C13, HEATR6, HEXB, HEYL, HMGB3P1, HNRNPA3P1, HNRNPR, HOXA7, HPR, HSD3B2, HSPE1, HTR6, HTR7P1, HYDIN, IFT56, IGFBP6, IL33, INSIG1, KAZN, KCNA4,
KCNQ1, KIAA0586, KIZ, KLHL26, KRI1, LAMP2, LDHAL6B, LENEP, LILRB2, LINC00115, LINC00260, LINC03124, LOC57399, LOC647070, LPAL2, LSP1, MACF1, MAGEA11, MAGEB4, MAP2K6, MAPK8, MAT1A, MBIP, MGC13053, MLF1,
MMACHC, MMP25, MRPL28, MRPL58, MSMB, MYF5, MYO7A, NABP2, NDUFA13, NDUFAF4, NEDD8, NFS1, NHERF4, NLRP3, NOP14-AS1, NOS1, NOS3, NPHP1, NPHP4, NR2C2, NUDT7, NUP107, OAZ1, OGA, OR51E2,
OSTM1, P2RY13, PACRG, PARG, PCDH11X, PCDH8, PDE10A, PDK2, PDS5A, PGR, PHF24, PIGR, PIK3C2A, PIK3R2, PITPNB, PLCH2, POU1F1, PPA1, PPIL2, PPP2R1B, PRKG2, PRMT3, PSMA6, PSMD12, PTGDR2,
PTGS2, PTH2R, PUF60, PUS1, PUS7L, PVR, RAB11FIP3, RARS2, RBBP7, REPS1, RFX2, RGS9, RMI1, RNF2, RNF7, RNFT1, RORB, RPF1, RPL13, RPL18, RPL7A, RPL9, RPS18, RPS2P45, RPS6KB2,
RYR2, SDHB, SEPHS2, SERGEF, SFI1, SIL1, SIX1, SLC10A1, SLC15A1, SLC25A23, SLC25A28, SLC25A42, SLC27A5, SLC4A5, SLC6A20, SMARCE1, SMPD3, SNAPC3, SNORA21, SNX3, SOHLH2, SP3P, SPAG6, SPEF1, STAM2,
STMN3, STRN3, SYT12, TAF1A, TAF5, TAOK1, TARS2, TAS2R1, TBX6, TCF7, TDRD1, TFDP3, TLR8, TLX2, TM2D1, TM4SF4, TMEM238L, TMOD2, TNFSF15, TRADD, TRAF3IP2, TRAPPC2L, TRAV8-3, TRMT2A, TSGA10,
TSNAX, TTC4, TTLL12, TTPA, TTTY14, TYW2, UBTD1, UTP11, UTP14C, VEZT, WDR77, ZCCHC4, ZFHX4, ZMAT5, ZMYND10, ZNF10, ZNF335, ZNF37BP, ZNF391, ZNF552, ZNF688, ZNF692, ZNF839, ZPR1P1, ZSCAN12

Down-regulated or lower (300):
PTPRR, B4GALT7, PLA2G2F, ASMT, ASIC1, HNRNPUL2, C6orf15, ZNF442, DPF1, IQCE, RC3H2, MAP6D1, CEP72, TMEM106B, GAB2, ARR3, SCAND2P, PTPN9, TBC1D10B, SLC38A3, KLF7, PLAGL2, TBX21, SCYL2, EZH1,
KRT76, MUC3B, PPP4R4, IGH, TNFRSF21, RANBP3, DENND3, SNAPC4, RAB3GAP2, ZBTB5, IFNA6, HERC4, TTLL3, VENTXP1, PCBP1, ECSIT, ILK, RPA1, NEK1, DENND5B, C22orf46P, CBLN1, SCARB1, OR5I1, EEA1,
NDUFS1, NMT2, CDK13, PDC, BCL9, DHRS12, CASR, WDR48, OR10H2, OR2F2, CRBN, SOX12, CEACAM3, ITSN2, CXCL3, AGFG1, BEAN1, GDAP1L1, TMEM242, PCDHA5, EML3, PEX6, HCG9, SPAM1, MTMR7,
EPHB4, TREH, RCAN3, CLTA, PPEF2, ARID3B, ZFAND3, ESF1, OR1D2, SMAD6, TAOK3, NUDCD3, NPHS2, CDK5RAP1, IKZF1, BRD7P3, TSBP1, GTF3C2, GRIA4, HAAO, FSTL3, ANKRD34C, FCAR, IFNA7, RANBP9,
IL4, INPP5B, FETUB, CUBN, HNF4A, YWHAZ, TEX28, KLHDC2, DNPEP, TUBGCP3, CDIPT, KANK1, SLC16A3, PLEKHH3, GABRG3, CYP4F2, RAB5B, NSD2, TNKS, ZNF423, LMNB1, MYH9, CABYR, CDX4, PPP6R1,
PFKFB2, KRT37, PIN1P1, INKA2, DPP4, MMP24, PAPOLG, OR2B2, SLC22A13, ADAM3A, KIFC3, ZFR2, IGHV5-78, AHSG, WASHC4, LCOR, HADHA, TAS2R14, MED14, OR1E1, DCC, OR11A1, PLD1, LOC157562, NYX,
TAF13, ANP32CP, C2orf68, TAS2R13, TRPM8, TGM2, SUCLG1, HNF1A, TNFRSF13B, CDK14, INTS13, GPR85, TRAPPC13, APOOL, CALCOCO2, TRAPPC12, HTR1D, ADRB1, TREML2, VAMP2, WDR4, TNS3, SLC28A3, OBP2A, SETD2,
SASH1, TBR1, EGFL7, CSF2, IQSEC3, PRPH2, NPIPB3, GFRA4, NPDC1, CLEC11A, ATP8B3, CALM2, TRPM1, PHTF2, SLC12A9, ADAM15, GDAP2, POMZP3, DCAF15, ROR2, KRT24, BFSP1, GHSR, RBM12, RBL1,
SLC43A3, RTN4, NCKAP1L, DRC4, GRM7, LINC02249, FADS3, ZNF355P, MRPL9, EPM2A, BCAP29, GPATCH2L, FYCO1, ADGRA2, SOX5, FKBP15, KRT35, MIF, GTF2A2, AMOT, PLEKHM2, SIK2, SLC26A6, ADCY10, S100G,
NEFH, NEDD4, SPTBN5, SLC5A2, HMGCS1, PKP4, HTR3A, ARMCX6, APH1A, SRR, ETV2, PVT1, ZC4H2, CSF1, H4C6, SLC12A4, ACRV1, SAMD4A, NAG18, RPS6KC1, CDK11A, TG, CRTAM, ZMYM4, RAD51,
SLC22A17, MBD3, STAU2, CLIC1, HES2, MPP2, MTPAP, CNTLN, KLC2, AMBP, TPP2, FASLG, DHFR, BECN1, ELK4, DEGS1, DOHH, SHOX2, MTRF1L, PYGO1, TSPOAP1, ABCC8, NAB1, PLA2G6, HMMR,
TRPC7, PRAMEF12, FAM13C, TRAPPC3, CRYBA2, IFNA17, RETREG2, ALOX12, ADAM22, PCDHGB6, CHRNA3, FZD8, RNPEPL1, CEBPZ, C14ORF56, ZNF507, GTF3C5, MYH15, SIN3B, ZNF276, ATP2C1, DVL2, ZNF654, TSHR, ASH1L

Gene list: OPN5 knockdown 96h MCF7
